# BC-15-MR23_0.01uM

Organism: Homo sapiens
Source: Harmonizome dataset NIBR DRUG-seq U2OS MoA Box Gene Expression Profiles
Set type: drug perturbation
Association: gene-drug perturbation associations by differential expression of gene following drug perturbation
Measurement: gene expression by RNA-seq

Dose=0.01uM, Masitinib, Angiogenesis Inhibitors;FGFR3 Inhibitors;Inhibitors of Signal Transduction Pathways;KIT (C-KIT) Inhibitors targeting FGFR3, KIT (Novartis, 10074640)

Increased expression (14):
- TIMM8B (translocase of inner mitochondrial membrane 8 homolog B)
- UBA52 (ubiquitin A-52 residue ribosomal protein fusion product 1)
- RPS28 (ribosomal protein S28)
- RPS29 (ribosomal protein S29)
- RPL35A (ribosomal protein L35a)
- RPS21 (ribosomal protein S21)
- FAU (FAU ubiquitin like and ribosomal protein S30 fusion)
- RPS15A (ribosomal protein S15a)
- RPS9 (ribosomal protein S9)
- MDH2 (malate dehydrogenase 2)
- LSM7 (LSM7 homolog, U6 small nuclear RNA and mRNA degradation associated)
- RPLP2 (ribosomal protein lateral stalk subunit P2)
- RPS10 (ribosomal protein S10)
- NDUFA11 (NADH:ubiquinone oxidoreductase subunit A11)

Link: https://pubchem.ncbi.nlm.nih.gov/compound/10074640
